# CPC008 A375 6H-BRD-K90912239-10.0

Organism: Homo sapiens
Source: Enrichr library LINCS L1000 Chem Pert
Set type: genes differentially expressed after treatment with a drug or compound
Resource: https://clue.io/

Up-regulated or higher (14):
PGRMC1, CD320, CREM, IL6ST, LILRB3, CHRNG, PKP3, KATNA1, DUSP7, MACF1, FGFR3, ATP2B2, EHD3, CCNC

Down-regulated or lower (21):
- ZNF862 (zinc finger protein 862)
- ATG3 (autophagy related 3)
- ZNF839 (zinc finger protein 839)
- GJD2 (gap junction protein delta 2)
- IL17RC (interleukin 17 receptor C)
- ZNRF4 (zinc and ring finger 4)
- DDX49 (DEAD-box helicase 49)
- ZNF93 (zinc finger protein 93)
- KIAA0509
- NRSN2 (neurensin 2)
- IL1R1 (interleukin 1 receptor type 1)
- ZSCAN12 (zinc finger and SCAN domain containing 12)
- PPP2R5D (protein phosphatase 2 regulatory subunit B'delta)
- ZZEF1 (zinc finger ZZ-type and EF-hand domain containing 1)
- ZSCAN16 (zinc finger and SCAN domain containing 16)
- PRKCI (protein kinase C iota)
- DPYSL4 (dihydropyrimidinase like 4)
- CACNB1 (calcium voltage-gated channel auxiliary subunit beta 1)
- MARS1 (methionyl-tRNA synthetase 1)
- ZYX (zyxin)
- PIGF (phosphatidylinositol glycan anchor biosynthesis class F)
